Gene list: 9hr dexamethasone
Species: Rattus norvegicus
Database: Enrichr library TG GATES 2020
Set type: genes differentially expressed in rat or human cells and tissues after a compound
Resource: https://toxico.nibiohn.go.jp/english/

Genes (2763):
Itga7, Nek7, Rhobtb1, Ccni, Wfdc1, Fndc3a, Atp2a3, Cyp2j3, P2ry14, Wasf1, Uxt, Klkb1, Cdk1, Adgrg2, Klhl25, Nap1l1, Ccr5, Mro, Aldoa, Sik2, Slc17a2, Lpar6, Adra2b, MCHM2, Trim47,
Pttg1ip, Rffl, Mif4gd, Gprasp2, Ppp1r9b, Sc5d, Mxi1, Tspan31, Mpzl1, Fyn, Mbip, Lmo2, Zbtb43, PABR2, Dock10, Arg2, Arcn1, Cyp2c23, LOC102551991, Hs2st1, Tspan8, Dbndd2, Anapc11, Ppfia1, Cyp7a1,
Actg1, Vegfa, Prelid2, Ptprr, Prcp, Cpap, Zfp277, Ak2, Tat, Prss32, Casp2, Arrdc3, Casp8ap2, Gnai2, Gstt3, Poglut3, Myo1b, Gls, Psmb8, Nprl2, Sppl2a, Arl8b, Hdac11, Epn2, Adgre1,
Homer3, Arid5b, Meis2, Hps1, Tfg, Tmem43, Grb2, Rngtt, Msi2, Clec9a, Lyve1, Ppfibp2, Gucd1, Cyria, Mrpl12, Klf12, Serpina7, Lrrfip1, Gpr155, Eif2ak4, Zbtb48, Klhl2, Slc66a2, Rpa2, Dapk1,
Pcdh20, Sumf1, Gss, Pold3, Wrn, Agpat5, Fbxo27, Ankrd33b, Zfp672, Cyb5b, Ankrd44, Dap, Scrn3, Fn3krp, Psma7, Atp11c, Snx21, Akip1, Ncoa5, Rnf149, Rnpc3, Tmem33, C15h14orf119, Krt23, Tcf19,
Sult6b2, Foxp1, Slc35b1, Islr, Lgalsl, Glyctk, Pgrmc2, Plpp2, Cks2, Onecut2, Fyco1, Ppa1, Atp23, Rab11fip5, Stx18, Clec4a3, Plekhb2, Nipal2, Lysmd2, Atl1, Selenoi, Fmo4, Pdgfrb, Pxdn, Sdc4,
Nat8f4, Wdpcp, Cct3, Ccdc125, Zap70, Plxnb2, Mafb, Mcm3, Prom1, Mmp16, Rnf213, Aldh1a1, Igfbp1, Sgf29, Ifi35, Slc25a17, Rcan2, Usp54, Hapln2, Spart, Parp9, Tnfaip6, C19h1orf198, Pld4, Mark3,
Fgfr2, C1h11orf58, Mest, Chordc1, Ptprc, Prps2, Gmnn, Trib3, Larp4b, Khdrbs3, Erlin2, Mylk, Cidea, Ca8, Cct6a, Acot2, Mtmr7, Acsbg1, Slc27a5, Ica1, Cdh17, Sirpa, Abtb3, Nmrk1, Akap5,
Lix1l, Txndc9, LOC102546784, Myrf, Nupr1, Mcrip2, Ppdpf, Dus4l, Lmnb1, Ttyh3, Zfp426, Gcsam, Ly96, Nxpe2, Arl13b, Cstf2, Me1, Tmcc1, Ssh2, Cpt1b, Ptgr2, Il13ra2, Sbk1, Sec23b, Tmed7,
Sult1a1, Naa20, Slfn3, Mbp, Cc2d2a, Rnd3, Casp12, Srpk2, Tspan12, Slc19a2, Zfp780b, Spast, Lgals9, Slc16a10, Ibtk, Flii, Hgfac, Tmem42, Camk2d, Vegfc, Ncald, Rxrg, Preb, Rdh11, Crym,
Bambi, Itga1, Cutal, Rnf169, Mesd, Rbm18, Rcn2, Gimap5, Acsm1, Api5, Plaa, Tfdp2, Tst, Cry1, Aplp2, Tsku, Rnf170, Slc25a15, Rrp12, Mx1, Ptprb, Itgb2, Tmem163, Cxxc1, Slc1a4,
Idi1, Ttc8, Myof, Rbms3, Jarid2, Tgfb1, Sfi1, Sgcb, Caprin1, Tmem109, B3galnt1, Dpy19l4, Ing2, RGD1308143, Slc41a3, Lclat1, Rmc1, S1pr1, App, Hpd, Herc6, Lims2, Rell1, Ppcs, Entpd4,
Aldh18a1, Cmip, Spink1, Tmem9, Tspan33, Rab5if, Il34, Scap, Oaz2, Ralgapa1, Ccdc107, Mgp, Slc25a23, Xbp1, Ghrl, Lrig1, Ifit3, CBM2, Tspan6, Abcb1a, Lypd8l1, Cenpk, Macrod2, Ubxn4, Tmem47,
Ppp2ca, Ripk1, Bmp5, LOC120093628, LOC501038, Slco2b1, Dennd2d, Sybu, Col1a1, Smarca2, Leo1, Gramd2b, Stradb, Clec2d2l2, Cyp2t1, Ppp2r1b, Twnk, Olfml1, Ptpa, Dnph1, Nudt3, Rnaseh2a, Srsf5, Wdr33, Mpzl2,
Cert1, Rhob, Nmral1, Pcyox1, Psmc5, Morc4, Kcnh1, Lrsam1, Mcm6, Oxnad1, Ube2b, Pfkfb3, Enc1, Edem2, Lsp1, Fggy, Cr1l, Xrcc1, Npc2, Ufd1, Adamts7, Lratd2, Slpi, Hspa1a, Fbxw8,
Ifi27l2a, Casp3, Nceh1, Hck, Phldb2, TRIM30E-PS1, Mybl1, Rassf4, Hmcn2, Atp11b, Unc119, Dnajc9, Mospd3, Babam2, AY036118, Ly6e, Cd200, Tmem37, Slco1a6, Iftap, Pbx1, Cxcl10, Cfhr4, Wdr26, Apaf1,
Lrp2, Smap1, Rgl1, Zfyve21, Aimp2, Gas5, Skp1, Bri3, Zwint, Snx24, Tnfaip8l1, Paqr7, Tmem127, Ppif, Pelo, Gpd1l, Lrrc20, Cemip, Mecr, Pla2g12a, Serp1, Uqcc4, Dcaf6, Add1, Tnfaip1,
Phf14, Pkp4, Cald1, Ugt2a1, Apol9a, Nudt12, Med28, Fabp3, Awat1, Cisd3, Fmo1, Hace1, Ppp1r3d, Zfp467, Eml4, Hspb8, Elovl6, Zdhhc2, Btaf1, Rhbdf1, Irf2bp2, Gatm, Gstt2, Ubn1, Ccdc149,
Mtpap, Ftsj3, Irf6, Gch1, Arpin, Xiap, Cldn25, Tdg, Frmd6, Bop1, Prkar2a, Ceacam1, Klhl24, Rangrf, Tax1bp1, Nudt9, Ppp1r15a, Zfpm1, Zc3h11a, Pycard, Hmcn1, Aifm2, Grk5, Cks1b, Nadk2,
Plekha4, Gsta3, Hexb, Ldlrad4, C8a, Por, Tcaim, Rora, Ndufaf4, Ttc36, Cby1, Rabep1, Uba7, Kat2b, Ttpal, Zscan5b, Arhgef19, Nsmce3, Foxa2, Pold1, Dgkz, Sfr1, C1h9orf40, Fam117b, Tpst1,
RT1-S3, Lrat, Cxcl16, Rnf126, Slc49a4, Rab40b, Chpt1, Klf3, Ttc27, Fbxo5, Lpar1, Cd63, Slc22a7, Chka, Pth1r, Plin5, Arsa, Pdgfc, Prim2, Mrs2, Irak2, Hpgds, Mmachc, Smim14, Cep70,
Nfic, Tardbp, Lonp2, Sall1, Pcsk5, Emid1, Hsd17b2, Capn10, Slc16a7, Tdo2, Plpbp, Cept1, Mcm10, Qrsl1, Cnppd1, Vapa, Ddah1, Igdcc3, Nudt21, Zfas1, Tmem51, Rbm48, Tmem150c, Rgs10, Tmem171,
Mab21l3, Acvr1, Smad3, Msrb1, Fdx2, Ddc, Scfd1, Gsta1, Osbpl1a, Ntng1, Sgsm3, Lgals3bp, Napsa, Tnfaip8l3, Prf1, Rnf103, Sephs2, Tcea3, C1h19orf12, Cyp3a23-3a1, Pcp4l1, Ppil3, Spc24, Smlr1, Pced1b,
Krt19, Rab32, Plin2, Med4, Taf4, Tcf21, Os9, Supv3l1, Hrk, Pno1, Tex10, Cela1, Sf1, Tbc1d9, Diaph3, Gtf2f1, Zfp36l2, Trappc2, Gpat4, Snap23, Slc45a3, Nherf1, Cep250, Nmd3, Mcts2,
Serinc5, Samsn1, Omd, Orm1, Cyp2f4, Gatd3a, Lgr4, Pik3c2g, Srp9, Etf1, Arhgap1, Gusb, Gyg1, Clcn5, Kank3, Dact2, Dipk1c, Pck1, Adam6, Btg2, Acaca, Etv3, Podxl2, C1qa, Mtf1, Nf2,
Alg2, Mtpn, Impdh2, Tradd, NAT8F6, Cgnl1, Vangl1, Mtmr4, LOC100909782, Sin3a, Dpysl2, Emc6, Cklf, St6galnac3, Bbs4, TCPM1, Gmps, Zdhhc9, Nrtn, Mcl1, Atg7, Itprid2, Usp8, Zfp420, Avl9,
Casp1, Timm10b, Eva1c, Ccbe1, Thop1, Serpinb6a, Armc1, Bst2, Plekhg5, Serpinb1a, Ranbp2, Agfg2, Gca, Vldlr, Lbp, Ehhadh, Ptdss2, Smtn, Hgd, Ccl6, Pot1, Terf2ip, Bet1l, Fsaf1, Hipk3, Dpm2,
Acd, Cd276, Fcgr1a, Nr0b2, Aqp8, Rdh14, Cidec, Nfe2l1, Psip1, Sez6, Synrg, Atp7b, Loxl2, Polr3b, Rhbdd1, Klrk1, Rhoc, Chek1, Sult1c3, Slc13a2, Mospd2, Cflar, Fabp4, Bcl3, Jam2,
Aldh1l2, Slc17a4, Znrf3, Trit1, Stom, Cpa3, Picalm, Tsc1, Eci1, Mrto4, Nup205, Aldh1b1, Crebrf, Usp18, Dhx58, Rassf1, Phtf1, Dnase1l3, Tmem26, Slc7a5, Cmtm3, Rbbp9, Gzma, Slc5a11, Necap1,
Ppp3ca, Hccs, Pogk, Sema6a, Lcp1, Calml4, KIS2, Pdlim5, Ddx60, Kitlg, Itm2c, Tex2, Rbm39, Irx1, Spag9, Mcpt1, Crat, Ldb2, Arl6ip1, Pa2g4, Gclc, Nolc1, Ddx21, Zbtb42, Lin7a,
Ssbp1, Pfkfb1, Dbp, Igf2bp3, Bank1, Lrrc45, Tifab, C8h11orf52, LOC102549726, Tnfsf13, Eif2b3, Sccpdh, Slc13a3, Lgals2, Mrpl14, Ehd1, Ihh, BCL2A1A, Fmo3, Eif1b, LOC102554026, Slco1b2, Ubash3b, Uxs1, Slc44a2,
Atp1b1, Atp8a1, Btg1, Tent2, Lgsn, Psmg1, Tbkbp1, Dcaf8, Rab7a, Siae, Maged2, Rbp1, Coq10b, Slc16a13, Foxo1, Dhrs3, Cd47, Fabp12, Ccnyl1, Abcg1, Ccl24, Otud6b, Acot3, Cdr2, Mrnip,
Ezh2, Phlpp1, Lsm10, Prr12, Tle3, Nploc4, Bud23, Hycc2, Dtl, Sirt4, Cfap20, Tyw1, Txnrd2, Panx1, Pvr, Slc60a2a, Lpin2, Dop1b, Rfx5, Unc5cl, Rhoh, Osgin1, Hexim1, Zfp385a, Ptpn6,
Copb1, Hps3, Tjp2, RGD1559600, Ptpn21, Bccip, Pmp22, Cd300a, Tmem252, Cyp4f6, Pex11a, Dhx30, Dcaf13, Lamtor3, Ypel5, Pls1, Magi3, Pdia5, Cacul1, Pfkp, Tcf7l1, Slain2, Slc25a32, Add3, Il1rap,
Cand1, Bysl, Fem1a, Slc31a2, Prune2, Pkia, Vopp1, Lhfpl2, Mov10, Myom1, Amacr, Abcg5, Ifngr2, Mettl15, Gart, Sephs1, Ssx2ip, Steap2, Col4a5, Steap3, Palld, Nxt2, Npl, Ift25, Reps2,
Prelid1, Ndrg1, Kmt2e, Gjb2, Dync1i2, Serpine2, Agpat2, Rab38, Akap8l, Trpm7, Fam89a, Popdc2, Prelp, Cd53, Ticam1, Dpp7, Mgat2, Ehbp1, Cryl1, Bmf, Slc35b4, Kank1, Zfp385b, Ubap2, Thumpd1,
Gale, Zfp618, Pmm2, Tiparp, Letm1, Ttc7a, Aga, Ifi44l, Fdxr, Rad17, Npr1, Ddx39b, Ube2g2, Bmp2k, Abcb11, Acer2, Ptgr1, Aff4, Map7d1, Zfp322a, Ssbp3, Exosc8, Usp9x, Ttc3, Slc43a1,
Sh2d4a, Pcgf5, Vrk1, MFSD14A, Rnf8, Sdsl, Tkfc, Atf3, Dyrk2, Lgals8, Dctpp1, Trim5, Etfrf1, Rmi1, Prmt2ip, Atrnl1, Fgd2, Gkap1, Mterf3, Dnajc11, Dpy19l3, Ttc23, Rfc1, Mtx1, Hps4, CRXOS,
S1pr3, Il1r1, Surf4, Krcc1, Tom1, Lrp11, Il6st, Irgq, Hyal3, Prkaa2, Sos1, Pkdcc, Trmt61a, Grn, Arpc1b, Mmp2, Prkd3, Heatr1, Bcor, Lyst, Mcm7, Golim4, Asgr1, Dab2, Cdc42ep2,
Crip1, Crnkl1, Dpt, Them7, Rac2, Arl6ip5, Klc4, Cmpk2, Mdm2, Tstd3, Hjv, Pitpnb, Anks4b, Fem1c, Insig2, Hey1, Paxip1, Prep, Slc29a1, Slfn5, Chac2, Il1b, Idh1, Nedd4l, Nr1i3,
Slc30a9, Sec24d, Slc39a3, Tyrobp, Galm, Rap2c, Chchd7, Jam3, Ghrhr, Xpo4, Hexa, Eepd1, Cybb, Rtn4, Ube3c, Ciao2b, Smim3, Kdelr2, Nup98, Stbd1, Cpt2, Leng1, Gucy1b2, Saxo6, Tbl1x,
Slc39a8, Glipr1, Rnf138, Desi2, Ptms, Trpc2, Rufy3, Nras, St3gal5, Kpnb1, Ccng1, Macir, Jag1, Arfgap3, Ctsf, Tmem39a, Fam98a, Slc48a1, Ano7, Snx11, Ctps1, Avpr1a, Dhcr7, Frat2, Hykk,
Dars2, Stau2, Tomm5, Rfx7, Arhgef28, Naga, Ddx20, Nipsnap3b, Aplnr, Mapre3, Adgrf5, Ppp1r10, Fitm2, Gstm2, Cep41, Arih1, Ptn, Veph1, Nat8, Stimate, Slc23a2, Poc1b, Zbtb44, Arnt, Sema4a,
Polg2, Pira2, Anapc2, Psme4, Ermard, Klrg1, C18h18orf32, Arvcf, Psme1, Bacc1, Fam114a1, Gpatch11, Ptprm, Wrnip1, Slc17a1, Akr1d1, Wipf1, Nrg4, Dynlt3, Nop16, C8b, Dock11, Psat1, Paqr9, Dpys,
Hamp, Hgsnat, Lman1, Man2b1, Col4a3, Pxdc1, Slc25a12, Zfp354a, Trappc10, Nfia, Tfb2m, Tagln2, Nfix, Ifrd1, Calcrl, Cyp26a1, Uso1, Acadsb, Dst, Scn1b, Retreg2, Sh3bp5, Opn3, Adam9, Fam151b,
Purg, Ethe1, Txn2, Gpc4, Simc1, Ano10, Pdlim1, Slc16a12, Aida, Fnip2, Ctse, Psma6, Pmm1, Comtd1, Slc6a9, Rnf39, Maob, Lpcat3, Gstp1, Qtgal, Chdh, Mki67, Coro1a, Tpm2, Tmem63b,
Nfkbia, Pde2a, Glcci1, Atp1a2, Tmem144, Chic1, Foxh1, Depdc7, Pms1, Ugt2b1, Abi1, Glyatl2, Fmo2, LOC134484068, Sfmbt1, Spsb4, C5h9orf152, Fam43a, Raph1, Cep164, Inhba, Ppt1, Zfp704, Slf2, LOC100912606,
Senp7, Tp53inp1, Pgk1, Fcmr, Nectin1, Lbhd2, Lrp3, Tmem218, Igsf6, Cd99, Nmnat3, Efhd1, Hdhd3, Ndufa5, Usp28, Ube2i-ps4, Deptor, Ddb2, Sptbn2, Acot9, Snapc5, Ppl, Eif3b, Irf7, Rasgef1b,
Csnk1d, Adar, Tkt, Vnn1, Ggt5, Tmcc3, Dll1, Clec4a2, Ankrd40, Fam167b, Arhgdib, Eloc, Foxa3, C4bpa, Ybx3, Fam171a1, Sidt2, Sox6, Tgfbr2, Pfkfb2, Cxcl1, Meox2, Ezr, Rab11a, Kng2,
Dhdds, Mbtd1, Nmi, Cnn2, Ass1, Anxa1, Oxld1, Nnmt, Dnaaf9, Sppl3, Nr2c1, Cd83, Cep152, Agl, Tmem161b, Ppp5c, St6gal1, Tnfaip3, Map1b, Adgrl2, Dbt, Lect2, Nqo1, Shoc2, Foxred1,
Zcchc17, Atg16l2, Armc10, Axl, Smim24, Ninj1, Galnt18, Hivep1, Ube2d1, LOC500013, Cdk14, Ercc5, Atrn, Tubb2a, Rbx1, Hook3, Zfand6, Hsd11b2, Poteml2, Tmco6, Znrf2, Tle2, Ccdc85c, Cd38, Tent5a,
Cdt1, Sort1, Lin9, Abca1, Lysmd3, Uap1l1, Hsd17b10, Rnf125, Tek, Stac3, Echdc1, Ccnd1, Tom1l2, Ppp1r27, Spats2l, Mllt3, Cnn3, Tars3, S100a11, Aco2, Kdsr, Lima1, Nudt2, Thnsl2, Bcl2l11,
Ptges3l1, Gas6, Cnpl, Psmb9, Rhof, Stk24, Plxnc1, Scoc, Zbtb7b, Tgfbi, Pald1, Eif5b, Ankrd28, Hyou1, Plau, Adgrv1, ZNF182, Rnpep, LOC102550246, Tfap4, Hacd3, Zfp202, Tubb5, Gga3, Epb41l2,
Slu7, Mmp14, Actn1, Gsr, Lims1, Bcl2l12, Id3, PLAC9A, Emg1, Sec24c, Aopep, Atl2, Rerg, Itpr1, Sctr, Slc15a4, Antxr2, Cdkn3, Gclm, Aif1, Ifitm1, Abhd11, Cln6, Micu2, Gsto1,
Atl3, Sox4, Rfc3, Cd5l, Tbc1d15, G3bp1, Lgals1, Zbtb39, Gnb1, Dnmt1, Mmgt2, Rwdd3, Anpep, Ifit1, Nr1d2, Fbxl17l1, Prkcb, S100a4, Ndst1, Osbpl3, Tsc22d1, Grb14, Lilra5, Smarcd2, Tom1l3,
Hsph1, Tusc3, Slc38a2, Elapor1, Kifc2, Dbn1, Spata6, Gucy1a1, Fam149a, Pigr, Phgdh, Hspe1, Slc9a6, Aamdc, Pdcl3, Uba5, Htatsf1, Chd7, Timm8a1, Cblb, Cd74, Cd200r1l, Epb41l1, Ash1l, Parp4,
Gpr19, Fbxo30, Flna, Anxa5, Pcsk6, Ago1, Wbp1l, Ess2, Cebpz, Sardh, Slc3a2, St3gal6, Lyrm9, Sync, Fgr, Gde1, Rasgrp2, Rbpms, Pam16, Parg, Igsf10, Rb1, Smc2, Clint1, Dcaf11,
Sowahb, Slc17a3, Evi2b, Ap1g1, Slc2a9, Fbxl20, Snx8, Gle1, Wipi1, Tomm20, Fbxo46, Prkag2, Srp54a, Cdc50b, Paqr8, Aass, Nrp1, Ralb, Phkb, Rtf1, Gadd45b, Svbp, Mtfp1, Ppp4r1, Ppp1r15b,
C1S1, Fam20b, Tnk2, Armcx1, Apol7b-ps1, Ramp1, Retreg1, Cpne3, Tef, Sgsm2, Cdk12, Atf7ip, Mbnl1, Inpp5b, Pdp2, Aldh5a1, Abhd5, Smpd3, Fga, Ptgs1, Pnpla8, Irf1, Trabd, Entpd5, Fdft1,
Fxyd5, Gemin2, Parp14, Coq9, AMD2, Cav2, Cdh2, Fbxo28, Rnaseh2c, Got1, Srf, Ccdc66, Dhodh, C1h11orf24, Slc25a24, Sds, Timm10, Ugdh, Dhfr, Trim36, Ccne2, Grb7, Hspd1, Cgn, Mgam,
TRBV29, GM44505, Hyal2, Enpp5, Slc30a10, Xcl1, Ube4a, Pdcd11, Spon2, Mims2, Oaf, Gnpat, Ext1, L3mbtl3, Manba, Cpne8, Lsm14a, Fer1l5, Coq10a, Sdc2, Pals2, Tmco4, Lmo7, Lamc2, Rps24,
Pctp, Cdc50a, Aldh1a3, Slco2a1, Wasl, Ssr3, Pus1, Gipc3, Mad2l1, Marcks, Naaa, Pstk, Rmdn2, Cd37, Abcc3, Ankrd46, Bex3, Mt2, Cxcr3, Stat3, Mgmt, Nr3c1, Gmppb, Irf2bpl, Eif2ak3,
Id4, Lpin1, Nfe2, Mbl1, Sorl1, Alad, Ckb, Carhsp1, Cyp2d4, Tbc1d23, Hdgfl2, Nrros, Hes6, Nol12, Ube2f, Apoa5, Tspan7, Coq8a, Alpl, Sash1, Slc22a17, Ifnar2, Col14a1, Mphosph6, Macrod1,
Nek3, Slc35b3, Il33, Cyp51, Ecpas, Trub1, Acat1, Ptgis, Snrpd3, Ccdc28a, Casp8, PGAME1, Pde8a, Hlcs, Myadm, Scaf11, Zcchc14, Akap12, Tep1, Rabgap1, Evi5, Rsad2, Arrdc4, Akr1c1, Xylt2,
Lztfl1, Daam1, Cyp4f1, Fermt3, Gabbr1, Plcl1, Cxcl14, DYNLT1A, Bub1, Sass6, Arfip1, Colec12, Aspa, Akr7a3, Abce1, Zfp36l1, Creg1, Ppp1r14a, Rnasel, Cipc, Prss23, Als2cl, TRIM34B, C1h19orf48, Tlcd4,
Cobl, Ndrg2, Tgoln2, Spsb3, Adamtsl2, Mrpl47, Pcbp4, Cited4, Ltv1, Slc25a51l1, Acsm5, Ppargc1b, Rassf3, Rsrp1, Upk1b, IGHM, Dennd10, Cimap1b, Qrich1, Dusp4, Ell2, APOO-PS, Per3, Sec61a1, Tbc1d2b,
Ppp2r2b, Jade1, Plpp3, Wdr89, Nol6, Plbd1, H6pd, Dapk3, Kmo, Pola1, Psma1, Tmem135, Gab1, Cyp26b1, Cd48, Kat14, Spry4, Cldn3, Dpy19l1, Phlda2, Etnk2, Cinp, Ubap1, Rab13, Irf2,
Glt8d1, Hspa13, Mapk6, Igll2, Timm17a, Cgref1, Golph3l, Dzip3, Cars1, Orc5, Col1a2, Cndp1, Fbxw7, Zfp496, Efna5, LOC102550606, Cyp8b1, Rab12, Drgx, Limch1, Gask1b, Mrps14, Wapl, Zfp180, Rbms1,
LOC102556004, Ednrb, Hsd17b12, S100a9, Adgre5, Neu2, Mgat4b, SLC39A1-PS, Lenep, Prr5, Ctdspl, Rsf1, Zbtb4, Hsf2, Psmd12, Gpsm2, Ldaf1, Rtn3, Gckr, Eif1-ps3, Vdac3, Acbd4, Rtp4, Leprot, Paox,
Nudt16l1, Fsd1l, IRGM1, Gys1, Fgf21, Gosr1, Slco1a4, IFI211, Spata2L, Tsc22d3, Il6r, Atxn1l, Melk, Rcan1, Enpp4, Pard3, Mcu, Smagp, Eva1b, Anp32e, Ahsp, Plin4, Prelid3b, Pea15, Adk,
Zfp189, LOC102556054, Rnase4, Ube2l6, Xpa, Dipk2a, Eipr1, Ei24, Hao2, Slc22a4, C1qtnf7, Tnrc18, Immt, Riok3, Pet100, Smim22, Aebp2, Ifit2, Sesn1, Ca12, Slc12a7, Tfec, Cnnm4, Nqo2, Mecom,
Zfp688, Me2, Abca8, Fam222a, Slc10a2, Slc35e3, Adh7, Slc25a44, Ctsc, Psmb1, Sar1b, Pdzph1, Hacd2, Aadac, Ces1e, Afg1l, Cln3, Slc8a1, Tppp, Nampt, Fyb1, Fyttd1, Limd2, Sord, Abcg8,
Mef2c, Kif16b, Bdh1, Psd3, Mical2, Csgalnact1, Sh3pxd2b, Arrb2, Tmem38b, Ifih1, Itgb3, Trim24, Tmsb4x, Timm8b, Nrg1, Ctsz, Fkbp5, Cyp4v3, Arl6, Gpt, Stn1, Glyat, Clec4m, P2ry2, Enpp2,
Abca2, Agmo, Agtr1a, Rnf139, Dnm1l, Cyp2a2, Rdh10, Ddx39a, Ociad2, Cdkn1a, Lasp1, Psmd14, Xylb, Abcc6, C5h1orf210, Zfp846, Rad1, Peli2, Idh3a, Zbtb38, Rnf5, Kif21a, Abcf1, Zfp386, Gbp2,
Slc6a13, Ptprd, Prmt7, Phf20, Slx4ip, Mad1l1, Fam32a, Tlr8, Fam193b, Cpsf2, Tspan9, Glod4, Lpl, Nrbp2, Zbtb1, Cast, Fgl2, Ap1m1, Mtch2, Selenop, Mtmr14, Cyth1, Fastkd5, Pnrc1, Acox3,
Fahd1, Kyat1, Mageh1, Sec22a, Mknk1, Atad2, Coq5, Wwp1, Clip2, Galnt11, Them4, Slc34a2, Pak1ip1, Tpp1, Colec11, Slc15a3, Aqp9, Casp7, Scyl3, Asb5, Tcerg1, Prkci, Slc4a4, Smc4, Safb2,
Rnf128, Nfkbiz, Faxdc2, Dsc2, Myl9, Kgd4, Sarm1, Cdk11b, Gys2, Tbcel, Fn3k, Pi4k2b, Atp5if1, Rtn4rl2, Krt79, Apobec1, Serpina6, Slc7a6, Nrep, Rin3, Pex26, Prkch, Alg12, C1rl, Sec16b,
LOC102546432, Trim14, Dennd2a, Lyrm1, Igtp, Cyb561a3, Gmfg, Cggbp1, Ap1b1, Mms22l, Gpatch4, Nav2, Casp4, Ccnd2, Gas2, Sdr39u1, Rnf144b, LOC100911030, Sparc, Actn2, Clec4f, Elk3, Tspan13, Ccdc80, Tbce,
Cdc42ep3, Cxcl12, Rab3gap1, Degs1, Dag1, Slc25a29, Rasl10a, Rcn1, Decr1, Cyp17a1, Ctbp2, Canx, Utp23, Mrap, Fam120b, Phf19, Sec22b, Txnrd3, Hscb, Clock, Slc20a1, Tcp11l2, U2af1, Birc2, Stk35,
Hars1, Clec4a1, Pip5k1c, Tbc1d31, Icoslg, Cyba, Asl, Nit2, Gnmt, Arhgap42, Adh1c, Coa7, Slc6a1, Zfp933l1, Mylip, Chn2, Nop56, Lin7c, Ripk2, Mrps7, Cystm1, Pclaf, Slc7a2, Arhgef3, Ccng2,
Sema3d, Rapgef5, Ikbip, Timm9, Fpgs, Lama3, Pex14, Tubb4b, Arhgap18, Aqp11, Erap1, Zfp395, Pex16, Tnni3, Icam2, Slc44a1, LOC100912151, Iqub, Apol7a, Jagn1, Cyp2u1, Pxmp4, Mras, Hmgcs1, Mcm4,
Hat1, Ift70b, Farsb, Plxna2, Gbp7, Cct8, Stx2, Eif4e3, Lsr, Atp5me, Mad2l2, Ube2h, Pxylp1, Neo1, Tfrc, Fam241b, Usp46, Ugp2, Mx2, Man1a1, Nrp2, Ifitm3, Cyp4f17, Ccdc86, Slc9a9,
Caprin2, Arf4, Dgkd, Naa10, Abca8a, Mrps31, C2cd2l, Igfals, Psmb10, Wdr81, Cd7, Fads2, Ripply1, Cd68, Otud5, Socs2, Fabp7, Cyp4a1, Rab27a, Lmo4, Npat, Fam117a, Cirsr, Sh3bgrl3, Nfe2l2,
Asgr2, Cavin3, Pfkl, RNASET2A, Fbxw2, Odad4, Rcbtb1, Tmem140, Tacc1, Synpo, Plbd2, Anxa7, Mis12, Sult1c2a, Nme3, Unc93b1, P2ry12, Hecw2, Sult1e1, Shisa3, Elac2, Hyls1, Tmem86a, Ppme1, Tnfrsf25,
Cdc37l1, Rptor, Pomk, Klrd1, Scly, Bzw2, Shb, Snx25, Sqstm1, Lsm1, Spmip11, Ptpdc1, Miga2, Mettl8, Angpt2, Kras, Spice1, Large1, B4galnt1, Ccdc6, Mbnl2, Ppp3r1, Tbc1d14, Atad3a, Mcm5,
Cirbp, Eps8l2, Dspp, Tars1, Numb, Fam220a, Net1, Tceal1, Hsd17b7, Mfsd1, Flot1, Atp8b1, Tyk2, Tbl1xr1, EIF3J1, Krt87, Kdr, Ppp2r5a, Spata13, Tp53i11, Zmat1, Ephx1, Mppe1, Epha2, Lurap1l,
Gucy2c, Dixdc1, Tmlhe, Cptp, Ubxn2a, Tmcc2, Slc67a2, Tekt5l1, Zfp697, Ppp1r26, Crispld2, Dclre1a, Pitpnm1, RT1-Da, Slc25a37, Pik3c3, Ltbp4, Emp3, Rrm1, Nomo1, Bmyc, RT1-Db1, Bmp4, PSME2B, Wdr11,
Srsf1, Bace2, Cd163, Akr1b1, Nfkb1, Tmem126a, Rbm25, Adh4, Tinagl1, Nectin2, Cldn10, Csad, Anxa3, Exo5, Odc1, Anxa2, Nfib, Grk6, Atp8b4, Elovl3, Tnxb, Anxa9, Arsb, Slc13a4, Ube2k,
Wwc1, Ackr4, Tmem248, Tgm1, Tmed9, Azin2, Arl5a, Otud1, LOC102555400, Acmsd, Slc46a3, Acsm2, Pdpk1, Hdac2, Atg10, LOC100912449, Atg4d, Tomt, Trim35, Plk2, Sfxn5, Zeb2, Csrp1, Thrb, Shank2,
Eef1e1, Tfpi, Spsb1, Palmd, Fntb, Plvap, Plxnd1, Esd, Bnip3, Osbpl11, Exosc5, Plekhg3, Slc9d1, Iqgap1, Msh3, Eif2ak2, Il1a, Dusp1, Pfdn2, Zfp367, Lrg1, LOC102547700, Zfyve26, Ms4a6a, Blm,
Slc31a1, Dusp6, Kcnj8, Armc9, Gla, Slc35e1, Med11, Slc39a14, Vcpip1, Baat, Hao1, MOBQ4, Tcf7l2, Cers2, Slc16a1, Crip2, Lap3, Fkbp14, Sox17, Xrcc6, Gngt2, Prpf39, Stab2, Get4, Kansl1,
Mfsd6, Lipa, Loxl1, Xpnpep2, Tatdn2, Ifgga2l1, Hsd3b7, Pdxkl1, Hip1, Klhl4, Ndn, Inhbe, Adam17, Mturn, Ift20, Foxn3, Plek, Tsr1, Cdyl, Pkn2, Plpp1, Patz1, Rab17, Ptprk, Stambpl1,
IGF1SL2, Trim2, Spring1, Fxyd6, Mga, Cxcl11, Amot, Alas1, Kdm3a, Lrrc59, Prxl2b, Il10rb, Atosa, Ccnc, Eola1, Ctsa, Msantd2, Cpn1, Sgms1, Mink1, Ankhd1, Mrps2, Adap2, Efna1, Olr59,
Slc44a4, Tlr4, Glt1d1, Samd9l2, Mcf2l, Scara5, Pbx2, Rbp7, Cyp1a2, Syne1, Nmnat1, Shld2, Ly86, Raf1, Dhx32, Ppm1a, Ets2, Dusp5, Gne, Sgk1, Qprt, Abhd1, Psph, Tmem98, Zfp217,
Tinf2, Pcmtd2, Atp6v0e1, TMEM167, Fbxo34, St3gal3, Rrbp1, Sdc1, Ap1s2, C11h21orf91, Lhfpl1, Grhpr, Med24, Gna14, Polr3g, Heca, Ermp1, Ywhah, Hdhd2, Idua, Frmd4b, Nfat5, Tcf7, LOC100909491, Ing1,
Tmem82, Tie1, Fbxo21, Fads1, Manea, Tjp1, Orai1, Pygb, Irgm2, Dlgap1, Eif3m, Eva1a, Emc9, Impa2, C13h1orf115, Jchain, Ecscr, Pld3, Smc6, C20h6orf89, Lamc1, Jmjd6, Trmt10a, Ptpn18, Ece1,
Tent4a, Parp16, Clic2, Zfp800, Rnf217, Ddx17, Npdc1, Spidr, Fcna, Terf1, Pgp, Acss3, Pla2g2a, Mpg, Rev3l, Ccl21, Itga6, Slfn2, Acp5, Mrps28, Sys1, Atp11a, Cyp7b1, Kif18a, C5l1,
Plcxd2, Ap3b1, Serpinh1, Sidt1, Pgap2, Tmem41a, Tmprss2, Mrpl49, Edem1, G3bp2, Dnm2, Rtn4rl1, Ptp4a3, Tspo, Slc13a5, Tulp3, Zfp612, Stip1, Lysmd4, Polr2d, Rgs3, Otud4, Rnf4, Mrpl40, Sft2d2,
Akr1c3, Hdc, Galk1, Map3k6, Tdrd7, Nfam1, Rusc2, Zxdb, Hltf, LOC102557498, Ugt2b34, Rfc2, Ssu72, Rdh5, Eif4ebp3, Ddx3x-ps1, Plekhm3, Klhl18, Gpsm3, Hip1r, Urad, Pamr1, Nbeal2, Arhgap24, Gm2a,
Casp6, Ttbk2, C4bpb, Aff1, Sltm, Slc22a1, Acbd5, Pcnx4, Gfra3, Slc25a45, Ahctf1, Pank3, Slc12a3, LOC100911806, GM28035, Grem2, Serpinb9, Tm6sf1, Acsl3, Filip1l, Ano6, Ppp3cc, Mkks, Tmem106a, Bcas3,
Parp1, Cndp2, Acsl1, Itgal, Dab1, Rab30, Erlin1, Ptger3, Flot2, Umps, Pigc, Hsd17b6, Exoc3l2, Gzf1, Sh3gl3, Ncoa4, Gucy1b1, Ahcyl1, Naa16, Bbox1, Timeless, Dram2, Sash3, LOC100910558, Ccdc134,
RT1-Ba, Zswim6, Bkgd, Ankh, Rasgrp3, Skil, Dcaf7, Ralgps2, Bnip3l, Ddhd2, Nr1d1, Slc66a3, Dgkq, Mlxipl, Limk2, Mmd2, Stab1, Mal2, Abracl, Amigo2, Dscc1, LOC102554630, Ints6l, Heatr4, Ptpro,
Ppm1k, Ildr2, Ebpl, Bag3, Sh3yl1, Bcar3, Clic1, Amy1, Kxd1, Amigo3, Bpnt1, Proser2, B2m, Adra1b, Slc22a30, S100a8, Tnfrsf11b, Helz2, Khnyn, Scfd2, St3gal1, Mcee, METTL7A1, Rnf141, Hmces,
Rint1, Adgrl1, Sall4, Slc38a3, Sdr42e1, Fstl1, Negr1, Lgmn, Gnb5, Ccn2, Trib1, Ogfrl1, Gstp3, Erg28, Eif2s1, Zmym6, Htatip2, Plcb1, Abtb1, Angptl2, Glrx, Gpcpd1, Id1, Cdh11, Dnajc12,
Flad1, Csf2ra, Slc22a8, Sumf2, F11r, COX20B, Trappc13, Slc38a7, Pptc7, Prxl2c, Naa15, Mphosph10, Plcl2, Hacl2, Farp1, Pdcd4, Slc25a28, Fbn1, Tmed5, Gpt2, Stxbp6, Plekhb1, Pdk4, Cd8a, Ppm1l,
Mtap, Bco1, Chodl, Slc38a9, Tlr2, Sumo3, Myh10, Praf2, Emilin1, Pklr, Klf9, Bola3, Jup, Arhgap30, Slc18a1, Cited2, Cd1d1, Cnot6l, B4galt6, Dnajc7, Apbb2, Ech1, Lrp5, Plekha5, ST7-OT3,
Minpp1, Slc26a8, Ets1, Pcsk9, Pla2g4a, Stat1, Sod3, Slc25a16, Pilra, Psmd9, Fbxl4, LOC100910973, Nop2, Esrra, Ankrd10, Prkra, Noct, Rsrc1, Otub2, Slc10a1, Pla1a, Nob1, LOC102551251, Mapk9, Sowahc,
Abcd1, Rabl3, Nhlrc2, RT1-N3, Tjp3, Tgm2, Kctd2, Atp13a2, Cct5, Wdhd1, GM14744, Slc22a23, Nt5e, Cyp27a1, Ccl5, Rad18, Spata7, Setdb1, Cotl1, Timm21, Atp6v1h, Frk, Proser1, Ctr9, Ubac1,
Mdh1, Prkaa1, Cyfip2, Nectin3, Mpi, Ddx3x, Idh3g, Pdhx, Nif3l1, Pdhb, Arhgap15, Scarb1, Ahcy, Rnf157, Ninl, Bcl6b, Dtx3l, Cdc42ep1, Commd10, Ak4, Slfn9, Pls3, LOC102546572, Fermt2, Psen1,
Krt18, Fcer1g, Eng, Itpa, Pfdn6, Nsdhl, Sox7, H2az1, Cstf3, Psmd5, Slc35d2, Sphk2, Kcnk5, Gphn, Mdfic, Wdfy1, Dtwd1, Arap1, Ptpn1, Asns, Cttnbp2, Tc2n, Frmpd4, Hmg20a, Gmfb,
Ca2, Rab3d, Ier5, Mex3b, Lrrc8d, Isg15, C2h1orf162, Man1a2, Rprm, Mon2
